STAT1 DEFICIENT MOUSE GSE48970 CREEDSID GENE 1521 UP
Mus musculus (genes given as human orthologs), ChEA3 benchmark signatures

Content: genes that go up after a single transcription factor is knocked out, knocked down or overexpressed (GEO study)

Genes (211):
ACBD5, ACTR6, ADGRG7, ADH1A, ADSS2, AIM2, ALG11, AP1S2, AP5M1, APOD, ARAP2, ARHGAP15, ARHGEF12, ARHGEF26, ARID5A, ASTL, ATL1, ATP6AP1L, BBS12, BIRC3, BMI1, C1D, CASP4, CATSPERB, CCDC125,
CCL7, CCL8, CCNC, CCR2, CCR5, CCRL2, CD300E, CD34, CD4, CD46, CD55, CD5L, CD69, CD79B, CD83, CD86, CDKL4, CENPK, CENPQ, CFB, CHAC2, CHIC1, CHORDC1, CLEC1B, CMAHP,
COQ3, CP, CRABP2, CREBRF, CSN1S1, CSNK2A2IP, CTNND2, CXCL11, CXCL2, CXCR3, CYSLTR2, DCBLD2, DDIAS, DDX60, DLD, DLEU2, EEF1AKMT2, EPM2A, EXTL2, F9, FBXL4, FDXACB1, FGL2, FHL5, FKTN,
FPR1, GBP4, GBP7, GEM, GEMIN6, GEN1, GLRX3, GNPNAT1, GPAT3, GPR141, GPR85, GRAMD2B, GRK4, GTF3C2, GTF3C3, H2BC8, HAO1, HESX1, HGF, IFI44, IFIT2, IFT74, IGF2BP2, IL10, IL15,
IL1B, IL1R1, ISG20, ISG20L2, KCNJ14, KLHL28, KLRK1, LRRD1, LSP1, LYZL6, MAK, MALAT1, MEP1A, METTL18, MIR128-1, MIR148B, MIR16-1, MIR221, MIR29A, MIR331, MIR99A, MMP13, MMP27, MOB4, MPTX1,
MRPL32, MRPL42, MS4A4A, MSANTD4, MTRF1L, MX1, NAA30, NAALADL2, NABP1, NES, NETO2, NFYB, NOX1, NR1I3, NR2F6, NT5C3A, NUF2, OASL, OLR1, OMD, ORC4, PACRG, PAPOLG, PCBD1, PDE3B,
PDE7B, PLBD1, PNP, PPBP, PRSS50, PTGR2, PTGS2, PYHIN1, RAB28, RAD9B, RGS1, RND3, RNF138, RNF141, RPAP2, RPP40, RSAD2, RSRC1, RUMY1, SCIMP, SENP8, SEPTIN6, SERPINB12, SERPINB9, SGTB,
SLC13A3, SLC15A2, SLC25A2, SLC9A7, SMURF2, SNORA19, SNORD58B, SNRPF, SP140, SPC25, SPIC, SPIN4, SPRY3, STK39, TAF7, TAX1BP1, TMA16, TMEM69, TNFSF10, TNFSF8, TOP1, TREML2, TRIP4, TSPAN7, TYW5,
UBE2W, UBLCP1, UBXN2B, USP37, UTP18, VIPR2, VNN3P, VPREB1, VSIG4, ZDHHC15, ZDHHC2
